# Tofacitinib (citrate)_RPMI-7951

Organism: Homo sapiens
Source: Harmonizome dataset Tahoe Therapeutics Tahoe 100M Perturbation Atlas
Set type: drug perturbation
Association: gene-drug perturbation associations by differential expression of gene following drug perturbation
Measurement: gene expression by RNA-seq

Tofacitinib (citrate) perturbation in RPMI-7951 cell line (Tahoe Therapeutics)

Increased expression (100):
B2M VEGFA MMP12 ITPR1 MT2A LOXL2 FTH1 IGFBP3 KCNMA1 AKAP12 EIF2AK2 JARID2 PLOD2 ATP13A3 TRIO STC1 PSD3 PALM2AKAP2 BHLHE40 PLEKHA4 STAT1 ARRDC3 ASAP1 MTSS1 NAMPT
CD109 PARP14 AGBL1 RAI14 MAP2K1 MLPH GOLGA4 MMP2 EML5 GBE1 MAGI2 DDIT4 COL5A1 PPP1R15A ENO1 ZEB2 SPTBN1 MYO9A RTN4 OGT GRB10 COLEC10 TMF1 HDAC9 SRRM2
CDCP1 NAV2 ANXA5 FAT1 CEMIP PFKP CAPN2 IQGAP1 AXL MATR3 NAV1 ESYT2 SLC6A6 OPTN PHC3 ADAR PRRC2C TMEM165 TASOR2 RND3 HIVEP2 ETS1 AGPAT5 SMAD3 PARP4
SLFN5 TPM1 PABPC1 AFF3 CDH13 KLF7 AKT3 LRRFIP1 IGF2BP2 MINDY2 FOCAD TNIP1 SYNDIG1 ACBD3 PAG1 TRPM7 BACE2 HILPDA PLSCR1 ABCA1 YEATS2 STAT3 FOSL1 CTSB MX1

Decreased expression (100):
TIMP3, VIM, FN1, HSPA5, COL1A1, FRMD4A, COL1A2, VCL, TMSB10, HLA-B, PDE4D, IER3, PDLIM5, GAPDH, TFPI2, INTS6, IQCJ-SCHIP1, PTMA, PGK1, ZSWIM6, PFKFB4, MBD5, ASPH, GLIS3, UBR5,
GNAS, SLIT2, HNRNPA2B1, SCLT1, EGR1, TMEM158, PDE10A, NDRG1, TNNC1, ACTG1, SERPINE2, INHBA, POTEF, DIAPH3, KYNU, PTPRG, IFI6, ARIH1, ZC3HAV1, WWTR1, CAPZB, PLEKHA5, COL5A3, MAML2, COL6A1,
SNAP25, ATXN1, NREP, ANKRD28, ACTN1, LCORL, IGFBP5, ZBTB20, HP1BP3, APOLD1, HDLBP, TPX2, TPST1, PKM, PPARD, CASK, FNDC3B, TAX1BP1, MAP4K4, TPT1, HPCAL1, PTPRK, AEBP2, SIPA1L1, LOC102724023,
TMEM263, SHISA5, ENO2, SPAG9, CALD1, ADIPOR2, KMT2E, ATP2B1, ACTN4, THBS1, RUNX2, CSGALNACT1, MBNL1, S100A6, LRRC23, TOP2A, COL7A1, KDM4B, GNB1, FHL2, BMPR2, ROBO1, SEMA4A, SCFD1, SPARC
